# LRRK2 LJP001 MDAMB231 24H:BRD-K01436366-001-05-7:10

Organism: Homo sapiens
Source: KEA3, L1000FWD kinase drug targets library
Content: genes that change under drugs that target the kinase (L1000)

Genes (485):
AACS, ABAT, ABCC10, ABCC4, ABHD17A, ABLIM1, ACAA1, ACTG2, ADA, ADAM9, ADGRG6, ADH1B, ADH5, ADI1, AK1, AKR1B10, AKR1C1, AKR1C2, AKR1C3, ALDH1A3, ALDH4A1, ALDOC, ANK3, ANO1, ANO10,
ANXA1, AOC1, APOBEC3B, AQP3, AREG, ARHGDIB, ARHGEF10, ARID5B, ASCL1, ASF1B, ASPM, ATP1B1, ATP2A3, ATP2B1, ATP6V0D1, ATP6V1A, AURKA, AXL, AZGP1, BASP1, BCR, BHLHE40, BIRC5, BNIP3L, BST2,
BTG2, BTG3, BUB1, C1R, C1S, C3, CA12, CALCA, CALD1, CALM1, CALR, CAP1, CAV1, CAV2, CBLB, CBR3, CCDC85B, CCDC86, CCN1, CCNA2, CCNB2, CCND1, CD24, CD36, CD74,
CD9, CDC20, CDC42, CDC42BPA, CDC42EP3, CDC45, CDCA3, CDCA4, CDCA8, CDH17, CDK1, CDKN2C, CEMIP2, CENPA, CENPF, CEP55, CFI, CHGB, CHI3L1, CHL1, CHPT1, CKS1B, CLDN10, CLDN5, CLEC3B,
CLTB, CLU, COCH, COL10A1, COL3A1, COL4A2, COLEC12, CORO1C, COX7A1, CP, CPA3, CPE, CRISP3, CRK, CRYBG1, CSRP2, CST1, CST4, CTSB, CTSW, CXADR, CXCL12, CXCL14, CXCL2, CXCL5,
CYB5A, CYB5R1, DAG1, DAPK1, DAXX, DCK, DCN, DDB2, DDC, DDX21, DECR1, DEPTOR, DIRAS3, DLGAP5, DNA2, DPP4, DUOX2, DUSP10, DUSP14, E2F8, EFNB2, EFS, EIF4G3, ELOVL4, ELP1,
EMX2, EPCAM, EREG, EXO1, FABP4, FADS3, FAM111A, FAM50A, FANCI, FAS, FBXO21, FDFT1, FGFR4, FKBP1B, FOLR1, FOXM1, FUBP1, FXYD3, FYN, FZD7, G6PD, GALNT6, GATA3, GBP1, GBP2,
GDI1, GDPD5, GINS1, GLG1, GNB5, GPR137B, GPR171, GPX2, GRAMD4, GRB14, GREM1, GRK5, GSTM3, GTPBP8, GTSE1, GUCY1A1, GUSB, H1-2, H2AC6, H2BC21, HBB, HES1, HGF, HJURP, HLA-DMA,
HLA-DMB, HLA-DPA1, HLA-DPB1, HLA-DQA1, HLA-DQB1, HLA-DRA, HLA-DRB1, HMGCR, HMGCS2, HMMR, HOPX, HOXB7, HOXC6, HSD11B1, ICAM1, ID2, IDI1, IDO1, IFI16, IFI6, IFIT3, IFITM1, IFRD2, IGF2BP3, IGFBP7,
IGLJ3, IGLV3-19, IKBKE, IKZF1, IL13RA2, IL17RB, INA, INSIG1, INSM1, IQGAP2, IRS2, ITGA6, JAK1, JMJD6, KDM3A, KIF11, KIF14, KIF15, KIF18A, KIF18B, KIF1B, KIF20A, KIF23, KIF2C, KIF4A,
KRT7, LAGE3, LBP, LCN2, LGMN, LOX, LPAR1, LPP, LRIG1, LSS, LTBP3, LUM, LY6D, LYPD1, LYZ, MAFF, MAGEA3, MAGEA6, MAN1A1, MAP1A, MAPK1, MAPK13, MAPRE2, MARCKS, MBP,
MCM10, MCM3, MDK, ME1, MEIS1, MELK, MKI67, MSLN, MSMO1, MSX1, MT1X, MTSS1, MTUS1, MUC16, MXRA5, MYCBP2, MYCL, MYL9, MYLK, MYO1B, MYO1D, MYO5A, N4BP2L1, NAGK, NAT1,
NCAM1, NCAPG, NDC80, NEBL, NEFL, NEIL3, NEK2, NEU1, NIBAN1, NMI, NUPR1, OAT, ODC1, OIP5, OLFM4, OLFML3, OPN3, ORC6, P3H2, PACSIN3, PAPSS1, PBK, PCDH17, PCDH9, PCK1,
PCLAF, PCOLCE, PCSK1, PCYOX1, PDE4DIP, PDGFC, PDPK1, PDXK, PDZD2, PFN2, PGK1, PHACTR2, PI4KA, PITRM1, PLA2G15, PLAAT4, PLK1, PLK4, PLPP2, PLXNA3, POLE2, POLG2, POPDC3, POR, PPFIBP2,
PPIF, PPP1R2, PPP2R5A, PRAME, PRC1, PRKAR1A, PRSS3, PSMB8, PSMB9, PTCH1, PTGIS, PTN, PTPRO, PTTG1, PXMP2, PYCR1, QPCT, RAB11FIP1, RAD23B, RAD51, RAD51AP1, RAP2A, RAPGEF2, RBKS, RBMS1,
RBP4, RCN1, RCOR1, RFC3, RFTN1, RGS1, RHOB, RNF130, RPL37A, RPL38, RPS11, RSAD2, S100A8, S100A9, SAT1, SCD, SCGB2A1, SDC1, SECISBP2L, SECTM1, SEL1L3, SERPINA1, SERPING1, SERPINH1, SETBP1,
SFN, SGCE, SGPP1, SHCBP1, SIGIRR, SLC16A6, SLC1A3, SLC24A3, SLC25A37, SLC25A4, SLC27A2, SLC2A10, SLC35F2, SLC39A8, SLPI, SNRK, SNRPE, SORBS2, SORBS3, SORL1, SPAG5, SPC25, SPDEF, SPOCK1, SPON1,
SPRY2, SPTSSA, SQLE, SREBF1, SSPN, SST, STAT1, STIL, STUB1, STXBP1, SYBU, TACSTD2, TAGLN, TAPBP, TAX1BP3, TEX2, TFAP2C, TFPI2, TGFB1I1, TGFBR2, THBS1, TIMELESS, TM4SF1, TMT1A, TNFSF10,
TOP2A, TOX3, TP53, TPM1, TPST2, TPX2, TRIP6, TROAP, TSPAN4, TTC3, TTK, TUBB2A, TUFT1, TWF2, TWIST1, UBA7, UBE2C, UBE3B, UBL3, UCHL1, USP7, VEGFA, VNN1, WASL, WDR47,
WDR7, WEE1, WFDC2, WT1, ZBTB18, ZNF22, ZNF532, ZNF814, ZNF83, ZWINT
